Gene list: Erg Cord Recapitulates Leukemias GSE53665 2
Species: Homo sapiens
Database: Enrichr library RNAseq Automatic GEO Signatures Human
Study: GSE53665
Set type: genes differentially expressed between conditions of a GEO RNA-seq study

Up-regulated or higher (250):
AC006449.1, AC006449.2, AC007318.5, AC009133.22, AC129492.1, AC243687.1, ADGRG5, ADORA2A, AL513122.1, AL513122.2, ALDH2, ANXA6, AOAH, AOC1, AQP9, ARL14EP, ASCC1, ASS1P12, ATP6V0A2, ATP6V1E1, BANK1, BIN2, BIRC3, BNIP3, BTBD8,
BTF3L4P2, BUD23, C11orf98, C19orf47, C1orf122, C1QC, CBS, CCDC13, CCL22, CCL24, CCR7, CD163, CD207, CD82, CD83, CHMP2A, COL18A1, COL1A2, COL6A1, COL6A2, COMMD10, COXFA4L3, CRIP1, CRIPT, CRLF2,
CTD-2369P2.12, CTDSPL, CTSG, CTSL, CXCL11, CXCL8, CYSLTR2, DEPTOR, DHRS7, DNAAF1, DNAAF10, DNAJC7, DNASE1L3, DSCC1, DUSP4, EGLN3, EIF3FP3, ELOA, EOLA2, EPN3, ETFB, ETS2, FABP7, FAM120AOS, FAM3C2P,
FAM43A, FAM89B, FCGR3A, FN1, FOXO1, FTH1, GGT7, GLYATL2, GOLT1B, GPHRA, GPNMB, GPR141, GPRC5A, GSTCD, GTF2H5, GTF2IRD1P1, H2BC18, HBS1L, HDIP1, HK3, HPS6, HS6ST1, HTR3B, IDO1, IFIH1,
IGFBP2, IGLL1, IL4I1, ITGB1P1, JAM3, JUN, KAT8, KHK, LA16C-306E5.2, LAD1, LAMB3, LAMP3, LILRA3, LINC03040, LSM3, MACC1, MAGED1, MAGED2, MARCHF3, MATN1, MCRIP2P1, MGLL, MMP9, MPP1, MROH7-TTC4,
MROH8, MRPL24, MRPL35, MSL2, MTERF1, MTUS1, NANOG, NCCRP1, NCR2, NFKBIL1, NFYA, NIPA1, NME9, NOP10, NR4A3, OBI1, OBSL1, OLFML2B, OPTN, ORMDL3, OTOA, PDF, PDXP, PGAP4, PHACTR1,
PIBF1, PKHD1, POLR1G, PPP1R26, PRTN3, PTGDR2, PTH2R, QTRT2, RAB24, RASD1, RASGEF1A, RBM22P2, RBPMS, REP15, RGPD6, RGS1, RGS16, RHEBP1, RIC3, RIPK1, RNF144A, RNF19B, RNF222, RP1-130H16.18, RP11-175P13.3,
RP11-20I23.1, RP11-287D1.3, RP11-293I14.2, RP11-320L11.2, RP11-45M22.4, RP11-468E2.1, RP11-507K12.1, RP11-540D14.8, RP11-544M22.13, RP11-686D22.3, RP11-723O4.6, RP11-73M18.2, RP11-763B22.3, RP4-730K3.3, RPL23AP82, RPL7P9, RSAD2, RUVBL1, SACK1E, SBDS, SEC61G, SEMA3C, SEMA3F, SEPTIN5, SHARPIN,
SLC16A6, SLC7A8, SLTM, SRBD1, STEAP3, SYNGR2, SYNPO, SYT11, TBX6, TCAP, TESPA1, TFG, TGFBI, TIMM17A, TLK2, TMCC2, TMEM200A, TMEM265, TNFRSF4, TNFSF18, TNIK, TOR3A, TPSB2, TRIM34, TRPC5OS,
TRPM4, TRPM6, TRPV3, TSC22D2, TSPAN7, TUBA8, TXNDC17, UBXN8, USHBP1, USP11, VCF1, VEGFA, VPS18, VWA5A, WNT5B, XXBAC-BPG32J3.20, YJU2, ZBED10P, ZBTB11, ZC3H12D, ZFP37, ZNF343, ZNF616, ZNF670, ZNF90P1

Down-regulated or lower (250):
LENG8, PPT2-EGFL8, TCP11L2, TMEM45A, CICP14, NPAP1, ALDH8A1, SPDYE15, MDH1B, ZNF177, TRIM66, TENM4, GLI4, SLC24A2, RP11-159D12.5, RP11-1212A22.4, RP11-146B14.1, PMS2P5, TTLL3, MFAP5, ENDOU, SCPEP1, GJA9, GPR75-ASB3, PKD2L2,
MS4A2, RP11-468E2.4, RNF44, P2RY14, ABCC9, ACTG1P10, MSH5, STKLD1, RP11-29H23.5, DENND4B, MLXIP, ZNF749, NOPCHAP1, HSPE1-MOB4, ZNF692, ATG16L2, RAD9A, KIF5C, CFAP53, RP11-762I7.5, TMEM198B, ITIH5, SMIM5, SAPCD1, SETD1B,
ZNF556, AC006011.4, RUSC2, RGPD5, MLANA, KRT80, MOSMO, RP11-133N21.7, RP11-458D21.5, RP11-411B6.6, NRN1, OCRL, KHDC4, HSBP1L1, CH17-264B6.4, RHOBTB3, FAM47E-STBD1, AMIGO3, DGKH, TIGD7, RP11-551L14.7, PLEKHM1P1, AC026348.1, RALYL, GABRP,
AC069282.6, RHEBP2, MUC20, GTF2IP23, RPL23AP64, NSUN5P1, RP11-551L14.8, RP11-729L2.2, SYCE1L, KIF17, SPDYE1, FAM228B, CTD-2545M3.6, CATSPERE, ARHGAP23, FAM168A, SMG1P5, RBMS1P1, CTD-3214H19.16, PI4KAP2, MYO15B, RHBDF2, ZNF141, EIF3CL, C3orf49,
KIAA0040, RP11-216M21.1, FSIP2, RP11-106M3.2, CARINH, SAXO4, TIGD1, NIM1K, RPS3AP6, HMBOX1, ACAP3, FIGNL2, B3GNT9, ZNF471, RP11-206L10.2, KIF26A, AURKC, CH17-5A7.1, LMBR1L, RP11-848G14.5, SYCP3, AL023875.1, ZNF506, PLEKHG6, CYSRT1,
SIRT3, TJAP1, PATL2, BZW1P2, ANKRD13D, RP11-438J1.1, SRD5A1, JSRP1, PMS2P6, AC005943.2, RP11-574K11.31, RP11-9J18.1, LOC102724560, LMNTD2, DDR2, RCOR3, SHANK3, HSCB, DNAJB13, ARL17B, IKZF3, CD36, GPRASP1, RALGAPA1P1, DFFBP1,
EVC2, AANAT, CTD-3105H18.18, TRIM52, RP11-69H7.2, AC068134.10, AC074141.1, GLULP5, KRT8P33, PAM16, INTU, KMT2D, ZNF487, SEC14L1P1, SLC5A3, ARHGAP29, B4GALNT2, FTH1P3, INO80B-WBP1, CCT6A2P, ASPSCR1, NFKBID, KLRG1, JRK, ZNF816-ZNF321P,
IGHVII-30-43, SLC16A8, AC109486.1, RP11-274B21.1, RP11-474G23.1, CTD-2318O12.1, MPV17L, CRAMP1, CUL9, ANKRD34A, PLLP, ARL17A, GATM, H1-3, CCDC200, ERP27, BTBD8, NPIPB6, PRKRIP1, CCDC38, ZCCHC24, RP11-529K1.3, MEF2D, LRRC74B, NPIPB4,
CDH1, MPG, TBC1D3B, ACSBG1, ABHD12B, POU5F1P3, ITGAL, MMP24OS, ACBD4, SPECC1L-ADORA2A, HTR7P1, ARHGEF26, BMS1P17, PVRIG, ANKRD39, EMC3-AS1, SLX1B, RP11-1036E20.7, SNURF, ARPC4-TTLL3, RPL9P29, P2RX5-TAX1BP3, DDX50P1, ZFP91-CNTF, ANKRD37,
PPP5D1P, RP11-2C24.9, CTD-2021K4.1, RBFOX3, MEIOC, ZNF789, ATP13A1, DEPDC7, TRIM68, HSPD1P11, NLRC5, KIF1B, XKR4, LY75-CD302, GTF2H2C_2, BX004987.1, SMG1P1, HYKK, KCTD2, ADARB1, MUC21, RP11-124L9.2, FAM186A, MYO5B, NNAT
